Organism: Rattus norvegicus
Source: Enrichr library TG GATES 2020
Set type: genes differentially expressed in rat or human cells and tissues after a compound
Resource: https://toxico.nibiohn.go.jp/english/

Genes (418):
2610008E11Rikl, Abca8, Abcb1a, Abcc3, Abcc8, Abcg5, Abcg8, Abhd5, Abracl, Acaca, Acad8, Ackr3, Acly, Acot2, Acox2, Actg1, Adck5, Adh4, Adora2b, Agpat2, Agpat3, Agtrap, Agxt, Ahsp, Akr1c1,
Akr1c3, Akr1c3l1, Akr7a3, Alas1, Alas2, Aldh1a1, Aldh1a7, Aldh1b1, Alox15, Anxa3, Anxa4, Aox1, Apcs, App, Aqp7, Arhgef28, Arpp19, Arsb, Asb5, Asns, Tat, Atf5, Atoh8, Atosa, Atp2b2,
Atp5if1, Avpr1a, B4galnt1, Baiap2, Bckdk, BCL2A1A, Bcl2l11, Bco1, Bgn, Bhlha15, Bmf, Bpgm, C1qc, C1S1, C4bpb, C5h1orf50, Ca3, Calm1, Capg, Cav2, Cavin3, Cbfa2t3, Ccdc80, Ccl6, Ccnd1,
Ccng2, Cd276, Cd38, Cd5l, Cd63, Cd68, Cdc25b, Cds1, Cela1, Ces1c, Chd1l, Chpf, Cidea, Cidec, Cited2, Cklf, Cldn10, Cldn25, Clec2d2l2, Clec4a3, Col14a1, Coq10b, Cotl1, Cpt1a, Creld2,
Crem, Csad, Csgalnact1, Csrp1, Cxcl10, Cxcl12, Cxxc1, Cxxc5, Cyp17a1, Cyp1a1, Cyp1a2, Cyp2j4, Cyp3a9, Cyp51, Cyp8b1, Dab1, Dact2, Dcaf13, Ddit4, Ddost, Dhdds, Dhrs1, Dlgap1, Dnajb9, Dnajc24,
Dpysl2, Dusp6, Edem2, Eeig1, Eepd1, Ehhadh, Eif4ebp3, Elapor1, ELOBL, Enc1, Epcam, Eppk1, Ergic2, Erlec1, Fabp2, Fan1, Fasn, Fcer1g, Fcna, Fen1, Fgl2, Fkbp11, Fkbp5, Fmo4, Fxyd2,
G0s2, Gabbr1, Ganc, Ggcx, Ggt1, Gnb5, Golph3l, Gpatch4, Gpt, Grem2, Gskip, Gstk1, Gsta3, Gsta4, Gstp1, Gstp3, Gstt1, Gucy1b2, Gulo, H19, H2AW, H6pd, Hacd2, Hddc3, Hm13,
Hsd17b7, Hspb8, Ica1, Icam2, Icoslg, Id3, Id4, Idi1, Ier3, Ifitm1, Ifitm3, IGF1SL2, Igfals, Igfbp3, Il18bp, Il1b, Il33, Inhba, Inhbc, Inhbe, Inmt, Insig1, Insig2, Irak1, Irx1,
Isyna1, Itga6, Ivns1abp, Jmjd8, Jund, Klrg1, Kynu, Lamp2, Ldhd, Lepr, Lgals2, Lgsn, Lin7a, Lipc, LOC100910973, LOC102550606, LOC102554026, LOC501038, LOC683192, Lox, Ltbp1, Ltbp4, Lurap1l, Ly86, Lyz2,
Manba, Map7, Mcpt1, Mettl15, Mfhas1, Mgam, Mgat2, Mgst2, Mknk2, Mlec, Mro, Msh3, Msi2, Mup4l1, MUP8, Myo6, Napsa, Nectin2, Nectin3, Neu2, Nipal2, Nlrc5, Noct, Nox4, Npas2,
Npdc1, Nrep, Nucb2, Nup210, Oaf, Obp3, Olr59, Opn3, Os9, Osgin1, P2ry2, P4hb, Panx1, Papss2, Paqr9, Pcdh18, Pck2, Pcsk6, Pde4b, Pdgfrb, Pex19, Pfkfb1, Phlda3, Phtf2, Pi4ka,
Pla2g12a, Plaat3, Plbd1, Plcxd2, Plvap, Pmepa1, Popdc2, Pou6f1, Ppargc1b, Ppcs, Pptc7, Prlr, Prodh2, PRSS43, Prune2, Psma7, Psmb9, Psmc6, Psmd1, Pter, Ptgis, Ptgr1, Ptprd, R3hdm2, Rab3d,
Rad51b, Rb1, Rbp7, Reep5, Rell1, Reps2, Retreg1, Rexo4, Rfx7, Rhobtb1, Ripk2, Rmdn2, Rnls, Rpa1, Rpp21, RT1-Ba, Rt1-ec2, Rtn4, Rtn4ip1, S100a8, S100a9, S100g, Sdc1, Sdf2l1, Sds,
Sec11c, Sec22b, Sec23b, Sec61a1, Serpinb9, Sgcb, Sh3gl3, Shf, Sik3, Sil1, Slc13a3, Slc13a4, Slc17a4, Slc1a2, Slc22a4, Slc22a8, Slc25a32, Slc25a33, Slc26a1, Slc38a10, Slc38a2, Slc41a2, Slc4a1, Slc66a3, Slc6a13,
Slco1a6, Slco1b2, Slfn5, Smagp, Smim22, Smim26, Smpdl3b, Sox4, Sqle, Srd5a1, Sri, Ssr1, Ssr4, St6galnac3, Stac3, Stim2, Stn1, Sub1, Susd2, Tent2, Tent5a, Tgfb1, Thnsl2, Thrsp, Tinf2,
Tkfc, Tm7sf2, Tm9sf4, Tmed3, Tmem144, Tmem163, Tmem248, Tmem252, Tmem33, Tmem47, Tmem79, Tnfrsf11b, Tnfrsf9, Tob1, Topbp1, Tp53inp1, Trim16, Trim47, Tsc22d1, Tsr1, Tubb2a, Tyrobp, Uggt1, Ugt2b1, Ugt2b34l1,
Ugt2b7, Usp2, Vasp, Vgll4, Vldlr, Vnn1, Vopp1, Vps39, Wsb1, Xpnpep2, Yipf2, Zdhhc2, Zeb2, Zfp189, Zfp697, Zfpm1, Zkscan1, Zmiz2

Gene set: 3d CMA
